# BRD-K91503401

Organism: Homo sapiens
Source: Harmonizome dataset LINCS L1000 CMAP Chemical Perturbation Consensus Signatures
Set type: small molecule perturbation
Association: gene-small molecule associations by differential expression of gene following small molecule perturbation
Measurement: gene expression by L1000 assay

Increased expression (191):
RBBP9, EXOSC4, DDX31, HEMK2, ENTR1, RAD51D, CRACDL, PNO1, GPATCH4, MIS18A, NIP7, WDR12, PDSS1, GLIPR1, FAM216A, COA7, TMEM223, NOP16, GART, TIMM8A, KPNA4, FOXL1, ZNRD2, PTPRJ, CABP2,
PAFAH1B2, RXFP3, NCOA2, HDAC2, EXOSC2, WDR3, NXT1, FOXB1, TPM4, DDX51, EHMT1, PRICKLE3, MRTO4, B3GALNT1, GRTP1, IMPG2, MRGBP, CTTN, ALX3, NCBP2, PPP1R14B, EMC8, DDX47, NAGLU, ETV3,
MAPKAP1, MTHFS, TIMM50, TSEN2, CIAO1, ADRB1, USP49, H1-3, ELAVL1, BMPR1B, PGM5, NLE1, HTR7P1, HOXD12, CYP2A13, RRP9, TREM2, EIF2B3, ZNF343, SNRPB, PRDM9, GINS1, DIRAS3, AKIP1, ERCC8,
RAB40AL, TMEM209, PAM16, MRPL2, RABEP1, FABP5, RPE65, NEUROG2, S100A4, ARMCX4, ADSL, LINC00939, DIMT1, FBXL8, CA5A, MUSK, CRX, RAPGEF1, SLC14A2, EDN2, CCAR2, NOC3L, ECHDC1, NABP2, KLHL23,
PITX1, LLPH, SURF2, CREB1, MMACHC, FOXC2, HMGA2, RABEPK, CDK4, BET1L, HACD3, LHX5, HDGFL3, TUB, PMS2P4, ABI2, OTUD7B, GTF2H1, SRSF7, KLHDC3, GTF3C4, NOL12, ZNF576, PYCR3, RRP7A,
MOS, KCNC4, RPS6KA4, ANP32A, YAF2, SPDL1, PCDHGA3, OSM, METTL16, H1-1, ITPA, ANGPT1, TFB1M, S100A3, ELOA2, COL8A1, BRIX1, MOCS3, VAX2, MTSS2, AQP4, TIMM10, CRYGC, SLC9A3, PAK1IP1,
PRMT3, KLK15, IL17RC, IFNGR2, ATAD3A, H3C1, GADD45GIP1, VASP, NREP, CDY1, FAM86C1P, PRR7, RGS19, GLRA1, CUTC, OSGEPL1, GIP, COA4, ARRB1, PLEKHH3, FPGS, NOS1, POU4F3, TIPIN, PHKG1,
EFNA2, RDX, MPV17, CCDC134, NME4, EDC3, SNX5, NFIX, NPAS1, PYGO1, CLCN2, SSTR5, MRPL9, CAB39L, UBE2E1, RSL1D1

Decreased expression (164):
GARS1, INSIG1, WARS1, PCK2, SEL1L, ZC3H11A, RNMT, ATG13, TMEM97, TOB2, NUCB2, WDR44, FDFT1, ASNS, SNRK, BCL9, HMGCR, UBE4A, TSC22D3, XBP1, CDH1, GCC1, PLEKHM1, GOLGB1, TPP1,
MARF1, BHLHE40, ZBTB5, BRD8, CDK5RAP3, MKRN1, SREBF2, OSBP, TMEM41B, ERG28, MTHFD2, MAN2B2, HIVEP1, EPRS1, CLCN3, RETREG2, DYNC1H1, ZFC3H1, OSR2, MED23, SERINC3, TXLNA, CLCN6, FEM1C, PHGDH,
HNRNPA1, VAMP1, STX3, RNF38, MTMR3, ELMO1, RAB5B, CALCOCO1, RBM6, ATXN1, FYCO1, BACH2, COL15A1, TLE4, BTG1, DAG1, ZNF165, RSRP1, HMGCS1, CRY2, RBM15, PIKFYVE, RBM10, TFIP11, NSDHL,
YTHDC1, SP2, COPG1, DERL1, RMC1, MSMO1, ADAR, SPATA2, SND1, IGF1, MBD1, DHX8, AACS, HECTD4, HMBOX1, RAI2, WIPI1, ACO2, HECA, CELSR2, ARHGEF7, CBX7, CEMIP2, ZFYVE26, SVEP1,
SGPL1, RYBP, SECISBP2L, LPGAT1, GABARAPL1, PAPOLG, SERPING1, ABCA5, HYOU1, GOLGA1, DCAF11, PIM2, AMPH, EZH1, GPM6B, IQSEC1, CCNG2, NR4A1, ZBTB39, SECISBP2, PSEN1, ZNF222, ZNF304, GRN, YOD1,
RERE, EIF1, SLC7A8, ERCC5, TIAM1, KCNB1, CUL4B, RALGPS1, NPC1, PTPN1, ACSL3, AREL1, SEC16A, SLC30A1, SLC9A6, MARCHF8, SARAF, CILP, IRF4, C2orf42, SLC67A2, MLEC, SLC38A10, SFRP4, CTH,
ZNF212, MMUT, MFAP1, ENTPD4, RUNX1, YTHDF3, PSAT1, WIPF2, FBLN1, CSRNP2, CBLB, TERF2IP, GGNBP2, OVGP1
